Gene set: CPC014 VCAP 24H-s1019-10.0
Species: Homo sapiens
Database: Enrichr library LINCS L1000 Chem Pert
Set type: genes differentially expressed after treatment with a drug or compound
Resource: https://clue.io/

Up-regulated or higher (87):
- AASS (aminoadipate-semialdehyde synthase)
- ABCA1 (ATP binding cassette subfamily A member 1)
- ACTB (actin beta)
- ADAMTS8 (ADAM metallopeptidase with thrombospondin type 1 motif 8)
- ADRA2A (adrenoceptor alpha 2A)
- ADRA2B (adrenoceptor alpha 2B)
- AGPAT2 (1-acylglycerol-3-phosphate O-acyltransferase 2)
- AKT1 (AKT serine/threonine kinase 1)
- AMZ2 (archaelysin family metallopeptidase 2)
- APOE (apolipoprotein E)
- ASCL1 (achaete-scute family bHLH transcription factor 1)
- ASIC2 (acid sensing ion channel subunit 2)
- ATAD2 (ATPase family AAA domain containing 2)
- ATP5MJ (ATP synthase membrane subunit j)
- B9D2 (B9 domain containing 2)
- BCAP29 (B cell receptor associated protein 29)
- BLCAP (BLCAP apoptosis inducing factor)
- BMAL1 (basic helix-loop-helix ARNT like 1)
- BNC2 (basonuclin zinc finger protein 2)
- C11orf71 (chromosome 11 open reading frame 71)
- CACNA1I (calcium voltage-gated channel subunit alpha1 I)
- CAPN10 (calpain 10)
- CAPRIN1 (cell cycle associated protein 1)
- CASKIN2 (CASK interacting protein 2)
- CASP10 (caspase 10)
- CASP6 (caspase 6)
- CBX3 (chromobox 3)
- CCDC144A (coiled-coil domain containing 144A)
- CCKAR (cholecystokinin A receptor)
- CCNA2 (cyclin A2)
- CDC14A (cell division cycle 14A)
- CDHR1 (cadherin related family member 1)
- CDKN2D (cyclin dependent kinase inhibitor 2D)
- CEP72 (centrosomal protein 72)
- CEP97 (centrosomal protein 97)
- CGGBP1 (CGG triplet repeat binding protein 1)
- CRBN (cereblon)
- CREB1 (cAMP responsive element binding protein 1)
- DNAJC6 (DnaJ heat shock protein family (Hsp40) member C6)
- DYNC1LI1 (dynein cytoplasmic 1 light intermediate chain 1)
- EDEM2 (ER degradation enhancing alpha-mannosidase like protein 2)
- EDEM3 (ER degradation enhancing alpha-mannosidase like protein 3)
- EP300 (EP300 lysine acetyltransferase)
- ERAP1 (endoplasmic reticulum aminopeptidase 1)
- GPER1 (G protein-coupled estrogen receptor 1)
- HTR5A (5-hydroxytryptamine receptor 5A)
- ICAM2 (intercellular adhesion molecule 2)
- IGHM (immunoglobulin heavy constant mu)
- IQGAP1 (IQ motif containing GTPase activating protein 1)
- ITGB5 (integrin subunit beta 5)
- KCND3 (potassium voltage-gated channel subfamily D member 3)
- LEPR (leptin receptor)
- LOC100170939
- METTL4 (methyltransferase 4, N6-adenosine)
- MNAT1 (MNAT1 component of CDK activating kinase)
- MYLK (myosin light chain kinase)
- NOC2L (NOC2 like nucleolar associated transcriptional repressor)
- NQO2 (N-ribosyldihydronicotinamide:quinone dehydrogenase 2)
- OAZ2 (ornithine decarboxylase antizyme 2)
- PAX4 (paired box 4)
- PKP3 (plakophilin 3)
- PLCE1 (phospholipase C epsilon 1)
- PLS1 (plastin 1)
- PLSCR2 (phospholipid scramblase 2)
- PLXDC1 (plexin domain containing 1)
- POLD4 (DNA polymerase delta 4, accessory subunit)
- POU3F2 (POU class 3 homeobox 2)
- PRCP (prolylcarboxypeptidase)
- PTGDR (prostaglandin D2 receptor)
- PTK2B (protein tyrosine kinase 2 beta)
- RB1 (RB transcriptional corepressor 1)
- RPAP1 (RNA polymerase II associated protein 1)
- SKIC2 (SKI2 subunit of superkiller complex)
- SLC29A1 (solute carrier family 29 member 1 (Augustine blood group))
- SLC30A10 (solute carrier family 30 member 10)
- SPACA9 (sperm acrosome associated 9)
- SQLE (squalene epoxidase)
- SYNGR3 (synaptogyrin 3)
- TALDO1 (transaldolase 1)
- TANC2 (tetratricopeptide repeat, ankyrin repeat and coiled-coil containing 2)
- TMEM97 (transmembrane protein 97)
- TRIM13 (tripartite motif containing 13)
- TUBB6 (tubulin beta 6 class V)
- WASHC3 (WASH complex subunit 3)
- WFDC8 (WAP four-disulfide core domain 8)
- XK (X-linked Kx blood group antigen, Kell and VPS13A binding protein)
- ZW10 (zw10 kinetochore protein)

Down-regulated or lower (73):
- FAM149B1 (family with sequence similarity 149 member B1)
- HNRNPL (heterogeneous nuclear ribonucleoprotein L)
- CDKN1A (cyclin dependent kinase inhibitor 1A)
- RAB11B (RAB11B, member RAS oncogene family)
- EFCAB14 (EF-hand calcium binding domain 14)
- TPD52L2 (TPD52 like 2)
- GRN (granulin precursor)
- EGR1 (early growth response 1)
- CRYBB1 (crystallin beta B1)
- OXCT1 (3-oxoacid CoA-transferase 1)
- EHBP1 (EH domain binding protein 1)
- DPY19L2P2 (DPY19L2 pseudogene 2)
- CPNE3 (copine 3)
- GPRC5B (G protein-coupled receptor class C group 5 member B)
- TEDC2 (tubulin epsilon and delta complex 2)
- QTMAN (queuosine-tRNA mannosyltransferase)
- CCNH (cyclin H)
- CMPK1 (cytidine/uridine monophosphate kinase 1)
- IDS (iduronate 2-sulfatase)
- EIF4A1 (eukaryotic translation initiation factor 4A1)
- AQP4 (aquaporin 4)
- ADRA1A (adrenoceptor alpha 1A)
- KDSR (3-ketodihydrosphingosine reductase)
- ASB4 (ankyrin repeat and SOCS box containing 4)
- CETN3 (centrin 3)
- ZMYM2 (zinc finger MYM-type containing 2)
- ERBB2 (erb-b2 receptor tyrosine kinase 2)
- GMFB (glia maturation factor beta)
- ALDH18A1 (aldehyde dehydrogenase 18 family member A1)
- TARBP1 (tRNA guanosine 2 -O-methyltransferase TARBP1)
- FN3K (fructosamine 3 kinase)
- RXYLT1 (ribitol xylosyltransferase 1)
- HAUS6 (HAUS augmin like complex subunit 6)
- FCGR2C (Fc gamma receptor IIc (gene/pseudogene))
- ASIC3 (acid sensing ion channel subunit 3)
- HAUS7 (HAUS augmin like complex subunit 7)
- GMDS (GDP-mannose 4,6-dehydratase)
- CMA1 (chymase 1)
- KYAT3 (kynurenine aminotransferase 3)
- SPTAN1 (spectrin alpha, non-erythrocytic 1)
- ARNT (aryl hydrocarbon receptor nuclear translocator)
- COPB2 (coat protein complex I subunit beta 2)
- CD27 (CD27 molecule)
- PLXND1 (plexin D1)
- ATP2C1 (ATPase secretory pathway Ca2+ transporting 1)
- PRKACA (protein kinase cAMP-activated catalytic subunit alpha)
- CDC25A (cell division cycle 25A)
- IL16 (interleukin 16)
- KNOP1 (lysine rich nucleolar protein 1)
- ME2 (malic enzyme 2)
- ADAMTS2 (ADAM metallopeptidase with thrombospondin type 1 motif 2)
- ADAP1 (ArfGAP with dual PH domains 1)
- OPLAH (5-oxoprolinase, ATP-hydrolysing)
- ADCY9 (adenylate cyclase 9)
- CTTN (cortactin)
- FBN1 (fibrillin 1)
- ATXN7L1 (ataxin 7 like 1)
- DLK2 (delta like non-canonical Notch ligand 2)
- CAPN2 (calpain 2)
- YJU2 (YJU2 splicing factor homolog)
- HR44
- DKC1 (dyskerin pseudouridine synthase 1)
- FKBP4 (FKBP prolyl isomerase 4)
- DCK (deoxycytidine kinase)
- HGF (hepatocyte growth factor)
- LINC00652 (long independently transcribed non-coding RNA 652)
- OR10J1 (olfactory receptor family 10 subfamily J member 1)
- ARHGAP25 (Rho GTPase activating protein 25)
- DOK1 (docking protein 1)
- JMJD6 (jumonji domain containing 6, arginine demethylase and lysine hydroxylase)
- NIBAN1 (niban apoptosis regulator 1)
- CACNG1 (calcium voltage-gated channel auxiliary subunit gamma 1)
- RRP12 (ribosomal RNA processing 12 homolog)
